# Neurog3 OE mouse GSE3653 sample 1660

Organism: Mus musculus
Source: Enrichr library Gene Perturbations from GEO
Set type: genes differentially expressed after knockdown, knockout, mutation or overexpression of the named gene
Resource: http://www.ncbi.nlm.nih.gov/geo/

Up-regulated or higher (254):
Cfl1, Dnmt3b, Ahcy, Psma7, Psme2, Hnrnpdl, Serbp1, Rps12, Snrnp25, Gm3150, Lin28a, Gm3373, Luc7l3, Krt18, Ndufa1, Malat1, Rps21, Gm16409, Slc25a3, Gm5805, Ywhae, Cks1b, Rpl21, Pkm, Ube2e1,
Gpi1, Ddx39a, Eif1b, Calr, Prdx2, Pcbp1, Clk1, Degs1, Id1, Phb2, Park7, LOC100503055, Mrfap1, Gnai2, Eif4h, Plp2, Igfbp2, Tomm6, Prom1, Cox7a2l, Cdk4, Ddit4, Rpl7, Rpl31-ps17, Ldha,
Rplp0, Fh1, Rpl23a, Rpl27, Eif3f, 3000002C10Rik, Acat2, Gm2897, Ubald2, Fasn, Amot, Slc2a1, Rplp1, Ldhb, Tceal9, Hmga1b, Cdk2ap1, T, Gga2, Taf10, Sem1, Txn1, LOC100503721, Rps8, Rps19,
Fth1, Rps27rt, Dynlt1a, Sod1, Gm12191, Hmgcs1, Blmh, Gja1, Cdh1, Prmt1, Tmbim6, Rps12-ps24, Cnih1, Chmp4b, Tomm20, Pebp1, Fus, Eef1g, Glrx3, Rpl13a, Ctsl, Rpl10, Bex3, Sycp3, Idh3g,
Meg3, Hmgn2-ps1, Pycr2, Pcbp2, Idi1, Rpsa, Snrpe, Uqcrc2, Vcp, Csnk2b, Tkt, Hmgn1, Rps7, Maged1, Eno1b, Apoe, Fabp5, Rps27a, Rack1, Rps6-ps2, Rps20, Cd24a, Marcksl1, Ddx17, Jpt1,
Nutf2, Odc1, Gm11847, Pomp, Rpl39, Mdh2, Pgk1, Rbm3, Snrpa, Rnps1, LOC100504837, Ca2, Hnrnpa2b1, Fst, Bst2, Cnbp, Rps23, Ilk, Rab9, Igf2, Selenoh, Tceal8, BC094435, Btf3, Rps15a,
1110038B12Rik, Bex4, Hspa8, Eef2, Myh9, Gm12508, Gm19579, Rps13, Gm10335, Tpm4, Ftl1, Rpl4, Snhg4, Rbbp7, Cstb, Mt2, Psmc4, Rpl14, Rpl22l1, Cdca5, Tead2, Pcbp4, Rpl31-ps12, Topbp1, Abracl,
Rps18-ps6, Rpl37rt, Fkbp3, Otx2, Cfap20, Tuba1a, Rpl3, Mtch1, Aldoa, Rps4x, Snrpg, Gm10709, Aldh9a1, Mdk, Rpl8, Akr1a1, Ran, Gar1, Erdr1x, Sh3bgrl, Sumo1, Eif3i, Atp5mc3, Rtraf, Rps24,
Neurog3, Rps29, Rpl36a, Uqcrh, Ca4, Naca, Rps27l, Tbrg1, Tpt1, Pim2, Hmgn5, H3f5, Marcks, Rps25, Rpl36, Stx3, Fundc2, Cbx3, Atp6v1g1, Snrpb, Laptm4b, Taldo1, Hmgb2, P4hb, Mt1,
Trh, Mcm7, Pdcd4, Cdc123, Trp53i11, Rpl10a, Psme1, Dstn, Nhp2, Pgrmc1, Gm6402, Hmgb3, Ndufs2, Eef1b2, Nt5dc2, Cct7, Rbpms2, GM3601, Hnrnpa0, Rps18, Gm10269, Rbis, Cct5, Gnas, Pgd,
Ddx1, Vbp1, Vdac2, Akr1b1

Down-regulated or lower (346):
2610319H10Rik, Acot10, Acot9, Actb, Actg1, Actn4, Adnp, ADSS, Akap12, Alyref2, Amd1, Arf6, Arhgap11a, Arl6ip1, Arln, Ash2l, Asns, Atp11b, Atp5f1a, Atp5f1b, Atp5mj, B230214O09Rik, Banf1, Bex1, Brix1,
Bsg, Bzw1, C1qbp, Canx, Caprin1, Capza1, Carnmt1, Ccnb1, Cct6a, Cd9, Cdc5l, Cep55, Cfdp1, Chchd10, Chchd2, Ckb, Cltc, Cops2, Cox4i1, Cox5a, Cox5b, Cripto, Csde1, Csnk1a1, Ctbp2,
Cth, Ctnnb1, Cul4b, Dars1, Ddx3x, Dhx16, Dis3, Dnajc8, Dnmt3l, Dppa2, Dppa4, Dppa5a, Dusp1, Eed, Eef1a1, Eef1e1, Egr1, Eif1a, Eif2s2, Eif2s3x, Eif3a, Eif3b, Eif3d, Eif3j1, Eif4a1,
Eif4a2, Eif4e, Eif4ebp1, Eif5, Eif5a, Emg1, Enah, Eras, Erh, Etv5, Fbxo15, Fn1, G3bp2, Gab1, Gapdh, Gars1, Gcsh, Get3, Gm10268, Gm13363, Gm16374, GM20253, Gm2223, Gm2710, Gm4076,
Gm5526, Gm5643, Gm5879, Gm6788, Gm8225, Gm9790, Gng3, Gpx1, Gpx4, Gspt1, Gsta4, H2ac23, H2az1, Hat1, Hax1, Higd2a, Hikeshi, Hint1, Hk2, Hmces, Hmgb1, Hnrnpa1, Hnrnpab, Hnrnpf, Hnrnph1,
Hnrnpu, Hsp90aa1, Hsp90ab1, Hspa4, Hspa9, Hspb1, Hspd1, Hspe1, Hsph1, Iars1, Ifitm1, Ifitm2, Ifitm3, Impdh2, Rif1, Ints5, Ipo5, Ipo7, Iqschfp, Jade1, Jarid2, Klf2, Klf5, Klhl13, L1td1,
Lap3, Lefty1, Lgals1, LOC100045866, LOC100048552, LOC630855, Manba, Mars1, Mcl1, Mcm4, Mcm5, Mettl5, Mlf2, Morc1, Morf4l1, Morf4l1-ps1, Morf4l2, Mreg, Mrpl24, Mrpl39, Mrpl45, Mrps18b, Msh6, Mtf2, Mthfd2,
Mtm1, Mycn, Myl12a, Myl6, Mymx, Naa15, Nanog, Nars1, Nasp, Nckap1, Ndufb4c, Ndufv3, Nedd4, Nid2, Nme2, Noct, Nop10, Npm1, Nr0b1, Nsun2, Nucleolin, Nufip2, Nup205, Oaz1, Oaz1-ps,
Ooep, Pabpc1, Parp1, Pcna, Pdcd5, Pdha1, Pfdn6, Pfkp, Pfn1, Phb1, Phc1, Phlda2, Polr2m, Pou5f1, Ppia, Ppp1cc, Ppp4c, Prpf8, Prps1, Prps1l3, Psat1, Psma2, Psma4, Psmb7, Psmd1,
Psmd14, Psph, Ptges3, Ptma, Lars1, Pum1, Qdpr, Qrich1, Rab5a, Ranbp1, Rars1, Rbpj, Rest, Rhox5, Rpa1, Rpl11, Rpl12, Rpl17-ps10, Rpl18, Rpl23, Rpl24, Rpl26, Rpl27a, Rpl28, Rpl32,
Rpl34, Rpl35, Rpl35a, Rpl36al, Rpl37a, Rpl38, Rpl39l, Rpl41, Rpl7a, Rpl9, Rps11, Rps14, Rps15, Rps2, Rps28, Rps4l, Rps6-ps4, Rrm2, Rsl1d1, Rsl24d1, Ruvbl2, S100a11, S100a6, Sap30, Sars1,
Tdh, Senp3, Set, Sfpq, Sgk1, Spp1, Sinhcaf, Slc25a4, Slc25a5, Slc2a3, Slc3a2, Slc7a3, Snhg3, Snhg8, Snrpa1, Snrpd2, Snrpd3, Snu13, Snx2, Socs3, Sox2, Sp1, Sp3, Srsf1, Srsf5,
Stmn2, Sulf2, Supt16, Tars1, Tcea1, Tcp1, Tet1, Tet2, Tex10, Tfrc, Timm23, Tipin, Tmsb10, Tmsb4x, Tns3, Tomm40, Trap1a, Trim28, Trim59, Trip12, Tubb5, U2af1, Ubb-ps, Ubc, Ube2a,
Ube2c, Ube2d3, Ube2s, Uba52, Ubr5, Uchl3, Upp1, Uqcrb, Uqcrc1, Uri1, Usp1, Usp7, Vim, Wdr1, Xpo1, Xpot, Zfp42, Zfp428, Zfp600, Zfp960, Zfp982

Study: GSE3653
